Decitabine_A-172
Homo sapiens, Harmonizome dataset Tahoe Therapeutics Tahoe 100M Perturbation Atlas

Decitabine perturbation in A-172 cell line (Tahoe Therapeutics)

Set type: drug perturbation
Association: gene-drug perturbation associations by differential expression of gene following drug perturbation
Measurement: gene expression by RNA-seq

Increased expression (100):
- LOX (lysyl oxidase)
- AHNAK (AHNAK nucleoprotein)
- FBN1 (fibrillin 1)
- COL5A1 (collagen type V alpha 1 chain)
- TRIO (trio Rho guanine nucleotide exchange factor)
- PODXL (podocalyxin like)
- MYH9 (myosin heavy chain 9)
- DCBLD2 (discoidin, CUB and LCCL domain containing 2)
- NAV1 (neuron navigator 1)
- SPTBN1 (spectrin beta, non-erythrocytic 1)
- FLNA (filamin A)
- LOC112694756 (uncharaterized LOC112694756)
- COL5A2 (collagen type V alpha 2 chain)
- AKAP12 (A-kinase anchoring protein 12)
- APP (amyloid beta precursor protein)
- THBS2 (thrombospondin 2)
- COL3A1 (collagen type III alpha 1 chain)
- TNIP1 (TNFAIP3 interacting protein 1)
- FSTL1 (follistatin like 1)
- LAMC1 (laminin subunit gamma 1)
- HDLBP (high density lipoprotein binding protein)
- SEPTIN9 (septin 9)
- ABCA1 (ATP binding cassette subfamily A member 1)
- PLEC (plectin)
- SLC39A11 (solute carrier family 39 member 11)
- FLNB (filamin B)
- ARHGEF10 (Rho guanine nucleotide exchange factor 10)
- AHNAK2 (AHNAK nucleoprotein 2)
- ADAMTS6 (ADAM metallopeptidase with thrombospondin type 1 motif 6)
- DKK3 (dickkopf Wnt signaling pathway inhibitor 3)
- BHLHE40 (basic helix-loop-helix family member e40)
- EEF2 (eukaryotic translation elongation factor 2)
- AKT3 (AKT serine/threonine kinase 3)
- CALR (calreticulin)
- ITGA3 (integrin subunit alpha 3)
- KCNMA1 (potassium calcium-activated channel subfamily M alpha 1)
- EIF4H (eukaryotic translation initiation factor 4H)
- GLIS3 (GLIS family zinc finger 3)
- CTNNA1 (catenin alpha 1)
- HSPA5 (heat shock protein family A (Hsp70) member 5)
- MB21D2 (Mab-21 domain containing 2)
- ERRFI1 (ERBB receptor feedback inhibitor 1)
- SPTAN1 (spectrin alpha, non-erythrocytic 1)
- DIP2C (DIP2 acetate--CoA ligase C (putative))
- MACF1 (microtubule actin crosslinking factor 1)
- SLC6A6 (solute carrier family 6 member 6)
- SOD2 (superoxide dismutase 2)
- SLC5A3 (solute carrier family 5 member 3)
- PKM (pyruvate kinase M1/2)
- DST (dystonin)
- PPIA (peptidylprolyl isomerase A)
- COL6A2 (collagen type VI alpha 2 chain)
- ARRDC3 (arrestin domain containing 3)
- EZR (ezrin)
- SLC22A23 (solute carrier family 22 member 23)
- IQGAP1 (IQ motif containing GTPase activating protein 1)
- PALM2AKAP2 (PALM2 and AKAP2 fusion)
- MPRIP (myosin phosphatase Rho interacting protein)
- ITGA5 (integrin subunit alpha 5)
- ADAM19 (ADAM metallopeptidase domain 19)
- COL4A2 (collagen type IV alpha 2 chain)
- RPL3 (ribosomal protein L3)
- NCKAP1 (NCK associated protein 1)
- NFE2L1 (NFE2 like bZIP transcription factor 1)
- MSI2 (musashi RNA binding protein 2)
- LOXL2 (lysyl oxidase like 2)
- PIEZO1 (piezo type mechanosensitive ion channel component 1 (Er blood group))
- FN1 (fibronectin 1)
- C1D (C1D nuclear receptor corepressor)
- ADAR (adenosine deaminase RNA specific)
- VEGFC (vascular endothelial growth factor C)
- USP9X (ubiquitin specific peptidase 9 X-linked)
- CTSB (cathepsin B)
- CEP250 (centrosomal protein 250)
- DYNC1H1 (dynein cytoplasmic 1 heavy chain 1)
- ANKRD10 (ankyrin repeat domain 10)
- ATP2B4 (ATPase plasma membrane Ca2+ transporting 4)
- NAV2 (neuron navigator 2)
- EIF4G2 (eukaryotic translation initiation factor 4 gamma 2)
- PPFIA4 (PPFI scaffold protein A4)
- CD59 (CD59 molecule (CD59 blood group))
- SERINC1 (serine incorporator 1)
- MSN (moesin)
- EGFR (epidermal growth factor receptor)
- UBAP2L (ubiquitin associated protein 2 like)
- AKAP13 (A-kinase anchoring protein 13)
- AUTS2 (activator of transcription and developmental regulator AUTS2)
- OGA (O-GlcNAcase)
- ATP13A3 (ATPase 13A3)
- COL6A1 (collagen type VI alpha 1 chain)
- SAMD4A (sterile alpha motif domain containing 4A)
- FBXL7 (F-box and leucine rich repeat protein 7)
- RNF144A (ring finger protein 144A)
- KCNQ5 (potassium voltage-gated channel subfamily Q member 5)
- LDHA (lactate dehydrogenase A)
- NHS (NHS actin remodeling regulator)
- HUWE1 (HECT, UBA and WWE domain containing E3 ubiquitin protein ligase 1)
- AFDN (afadin, adherens junction formation factor)
- ACTN4 (actinin alpha 4)
- ZEB2 (zinc finger E-box binding homeobox 2)

Decreased expression (100):
VIM, MT2A, SPARC, MARCKS, PTMA, NDRG1, ZFP36L1, HSP90AA1, CSTB, MYADM, SEPTIN7, SCD, S100A6, GAPDH, PDIA3, PABPC1, TMSB10, RPL35A, NUCKS1, TAX1BP1, IFITM3, UGCG, LGALS1, SLC38A1, ANKIB1,
MX2, HSP90B1, GBE1, RPLP1, RPS8, RPS6, GOLGA4, P4HB, MT1X, PSMA7, KPNB1, IFIH1, KMT2E, HILPDA, IFIT2, DLG1, TOP2A, ZBTB20, MXI1, PFN1, IRF2BP2, STC1, RSAD2, B2M, RTN4,
TPM4, NFKBIZ, HLA-B, CXXC5, ERC2, GPBP1, FTH1, RHOBTB3, SERPINE2, RPL12, ZNF292, CALM1, DKK1, PHLDA1, CBX3, PCBP2, PRKD3, HSPB1, SLC25A37, SEC62, JUN, RND3, PPDPF, ISG15, IRF1,
PRKRIP1, ZNF148, HIP1, P4HA1, RNF24, ATRX, ERO1A, ADM, PARP14, SETD5, SBF2, EIF2S2, MAP3K2, PIAS1, EIF1, KCTD9, EIF2AK3, PNRC1, SDK1, SUCNR1, ARID4B, NFAT5, KIF13A, S100A4, FOSL1
